# LJP006 HME1 24H-alvocidib-0.37

Organism: Homo sapiens
Source: Enrichr library LINCS L1000 Chem Pert
Set type: genes differentially expressed after treatment with a drug or compound
Resource: https://clue.io/

Up-regulated or higher (142):
- GPM6A (glycoprotein M6A)
- ALDH2 (aldehyde dehydrogenase 2 family member)
- CKB (creatine kinase B)
- GPNMB (glycoprotein nmb)
- PLBD1 (phospholipase B domain containing 1)
- KNG1 (kininogen 1)
- MAGEA12 (MAGE family member A12)
- SCG5 (secretogranin V)
- SDC2 (syndecan 2)
- NTS (neurotensin)
- ALDH5A1 (aldehyde dehydrogenase 5 family member A1)
- LCN2 (lipocalin 2)
- MLLT11 (MLLT11 transcription factor 7 cofactor)
- CXCL8 (C-X-C motif chemokine ligand 8)
- MAGEA6 (MAGE family member A6)
- ITFG1 (integrin alpha FG-GAP repeat containing 1)
- IGFBP2 (insulin like growth factor binding protein 2)
- NGRN (neugrin, neurite outgrowth associated)
- RTN3 (reticulon 3)
- STC1 (stanniocalcin 1)
- ZNF589 (zinc finger protein 589)
- EXPH5 (exophilin 5)
- SCG2 (secretogranin II)
- SFRP4 (secreted frizzled related protein 4)
- ISG15 (ISG15 ubiquitin like modifier)
- EGR1 (early growth response 1)
- CCL20 (C-C motif chemokine ligand 20)
- LEFTY1 (left-right determination factor 1)
- CD84 (CD84 molecule)
- AOC1 (amine oxidase copper containing 1)
- SERPINA5 (serpin family A member 5)
- CLU (clusterin)
- PPT1 (palmitoyl-protein thioesterase 1)
- SORD (sorbitol dehydrogenase)
- QPRT (quinolinate phosphoribosyltransferase)
- IL13RA2 (interleukin 13 receptor subunit alpha 2)
- GUCY1A1 (guanylate cyclase 1 soluble subunit alpha 1)
- AQP9 (aquaporin 9)
- CYBB (cytochrome b-245 beta chain)
- MAOA (monoamine oxidase A)
- GRN (granulin precursor)
- RNASET2 (ribonuclease T2)
- PTCH1 (patched 1)
- MAGEA3 (MAGE family member A3)
- EPHB2 (EPH receptor B2)
- SNX10 (sorting nexin 10)
- GUSBP3 (GUSB pseudogene 3)
- OVGP1 (oviductal glycoprotein 1)
- NR4A2 (nuclear receptor subfamily 4 group A member 2)
- EGR3 (early growth response 3)
- CFD (complement factor D)
- AMFR (autocrine motility factor receptor)
- ATF3 (activating transcription factor 3)
- CTSZ (cathepsin Z)
- SEL1L3 (SEL1L family member 3)
- TMEM45A (transmembrane protein 45A)
- SCGB2A1 (secretoglobin family 2A member 1)
- DSE (dermatan sulfate epimerase)
- VNN1 (vanin 1)
- EPHX1 (epoxide hydrolase 1)
- SERINC5 (serine incorporator 5)
- GSTM3 (glutathione S-transferase mu 3)
- IFITM1 (interferon induced transmembrane protein 1)
- TPD52L1 (TPD52 like 1)
- XIST (X inactive specific transcript)
- STK38L (serine/threonine kinase 38 like)
- GPC4 (glypican 4)
- ME1 (malic enzyme 1)
- COL11A1 (collagen type XI alpha 1 chain)
- BCHE (butyrylcholinesterase)
- EIF5A (eukaryotic translation initiation factor 5A)
- ESR1 (estrogen receptor 1)
- ACKR3 (atypical chemokine receptor 3)
- LYN (LYN proto-oncogene, Src family tyrosine kinase)
- ADD3 (adducin 3)
- MFAP2 (microfibril associated protein 2)
- SCNN1A (sodium channel epithelial 1 subunit alpha)
- RGS5 (regulator of G protein signaling 5)
- IGFBP3 (insulin like growth factor binding protein 3)
- TYROBP (transmembrane immune signaling adaptor TYROBP)
- PCBP2 (poly(rC) binding protein 2)
- OCA2 (OCA2 melanosomal transmembrane protein)
- TPD52 (tumor protein D52)
- ADAMTS1 (ADAM metallopeptidase with thrombospondin type 1 motif 1)
- ADA2 (adenosine deaminase 2)
- IER3 (immediate early response 3)
- RBP1 (retinol binding protein 1)
- ID3 (inhibitor of DNA binding 3)
- MATN2 (matrilin 2)
- FOSB (FosB proto-oncogene, AP-1 transcription factor subunit)
- GULP1 (GULP PTB domain containing engulfment adaptor 1)
- CPE (carboxypeptidase E)
- NUPR1 (nuclear protein 1, transcriptional regulator)
- CD86 (CD86 molecule)
- CYB561 (cytochrome b561)
- GGH (gamma-glutamyl hydrolase)
- HRG (histidine rich glycoprotein)
- RAB11FIP1 (RAB11 family interacting protein 1)
- JUNB (JunB proto-oncogene, AP-1 transcription factor subunit)
- MXI1 (MAX interactor 1, dimerization protein)
- RPL31 (ribosomal protein L31)
- ABCA1 (ATP binding cassette subfamily A member 1)
- SERPINF1 (serpin family F member 1)
- FBP1 (fructose-bisphosphatase 1)
- ACP5 (acid phosphatase 5, tartrate resistant)
- CLEC7A (C-type lectin domain containing 7A)
- NR4A1 (nuclear receptor subfamily 4 group A member 1)
- CRP (C-reactive protein)
- NCF2 (neutrophil cytosolic factor 2)
- VTCN1 (V-set domain containing T cell activation inhibitor 1)
- PTPRO (protein tyrosine phosphatase receptor type O)
- MMP12 (matrix metallopeptidase 12)
- AQP1 (aquaporin 1 (Colton blood group))
- SLC15A2 (solute carrier family 15 member 2)
- FOLH1 (folate hydrolase 1)
- MMP9 (matrix metallopeptidase 9)
- CTTN (cortactin)
- COL3A1 (collagen type III alpha 1 chain)
- SLC39A6 (solute carrier family 39 member 6)
- TNFSF10 (TNF superfamily member 10)
- LEF1 (lymphoid enhancer binding factor 1)
- FMO2 (flavin containing dimethylaniline monoxygenase 2)
- CERS6 (ceramide synthase 6)
- LRRC17 (leucine rich repeat containing 17)
- HMGN5 (high mobility group nucleosome binding domain 5)
- GM2A (ganglioside GM2 activator)
- LTBP1 (latent transforming growth factor beta binding protein 1)
- HLA-DQA1 (major histocompatibility complex, class II, DQ alpha 1)
- CD4 (CD4 molecule)
- CADM1 (cell adhesion molecule 1)
- GLIPR1 (GLI pathogenesis related 1)
- GLT8D2 (glycosyltransferase 8 domain containing 2)
- RAMP1 (receptor activity modifying protein 1)
- IDS (iduronate 2-sulfatase)
- ADCY7 (adenylate cyclase 7)
- IDH2 (isocitrate dehydrogenase (NADP(+)) 2)
- PTPRD (protein tyrosine phosphatase receptor type D)
- COL1A1 (collagen type I alpha 1 chain)
- TSPAN7 (tetraspanin 7)
- TUSC3 (tumor suppressor candidate 3)
- DYNC1I1 (dynein cytoplasmic 1 intermediate chain 1)
- CCL8 (C-C motif chemokine ligand 8)

Down-regulated or lower (103):
- MPRIP (myosin phosphatase Rho interacting protein)
- KLK5 (kallikrein related peptidase 5)
- PSD3 (pleckstrin and Sec7 domain containing 3)
- MKI67 (marker of proliferation Ki-67)
- CCNA2 (cyclin A2)
- UBE2S (ubiquitin conjugating enzyme E2 S)
- IGFBP4 (insulin like growth factor binding protein 4)
- KRT15 (keratin 15)
- UAP1 (UDP-N-acetylglucosamine pyrophosphorylase 1)
- PNP (purine nucleoside phosphorylase)
- SPTBN1 (spectrin beta, non-erythrocytic 1)
- PDGFA (platelet derived growth factor subunit A)
- GABRP (gamma-aminobutyric acid type A receptor subunit pi)
- NFIB (nuclear factor I B)
- KAT6A (lysine acetyltransferase 6A)
- IVNS1ABP (influenza virus NS1A binding protein)
- TIPARP (TCDD inducible poly(ADP-ribose) polymerase)
- INHBB (inhibin subunit beta B)
- ADGRG2 (adhesion G protein-coupled receptor G2)
- MYBPC1 (myosin binding protein C1)
- STK24 (serine/threonine kinase 24)
- DUSP5 (dual specificity phosphatase 5)
- WSB1 (WD repeat and SOCS box containing 1)
- PUM1 (pumilio RNA binding family member 1)
- MYO10 (myosin X)
- MET (MET proto-oncogene, receptor tyrosine kinase)
- SERPINB5 (serpin family B member 5)
- S100P (S100 calcium binding protein P)
- PTX3 (pentraxin 3)
- SLC6A14 (solute carrier family 6 member 14)
- DNAJB1 (DnaJ heat shock protein family (Hsp40) member B1)
- USP13 (ubiquitin specific peptidase 13)
- ARHGAP29 (Rho GTPase activating protein 29)
- NRN1 (neuritin 1)
- XBP1 (X-box binding protein 1)
- EZH2 (enhancer of zeste 2 polycomb repressive complex 2 subunit)
- CRK (CRK proto-oncogene, adaptor protein)
- TGFBR2 (transforming growth factor beta receptor 2)
- DDIT4 (DNA damage inducible transcript 4)
- ARHGEF2 (Rho/Rac guanine nucleotide exchange factor 2)
- CDC20 (cell division cycle 20)
- S100A10 (S100 calcium binding protein A10)
- JADE2 (jade family PHD finger 2)
- SFN (stratifin)
- DKK1 (dickkopf Wnt signaling pathway inhibitor 1)
- BAG3 (BAG cochaperone 3)
- WEE1 (WEE1 G2 checkpoint kinase)
- TM4SF1 (transmembrane 4 L six family member 1)
- AURKA (aurora kinase A)
- KRT14 (keratin 14)
- FOSL1 (FOS like 1, AP-1 transcription factor subunit)
- UBE2C (ubiquitin conjugating enzyme E2 C)
- RPS11 (ribosomal protein S11)
- ZBTB16 (zinc finger and BTB domain containing 16)
- FHL2 (four and a half LIM domains 2)
- FZD7 (frizzled class receptor 7)
- PCNA (proliferating cell nuclear antigen)
- HOXC6 (homeobox C6)
- HSPA8 (heat shock protein family A (Hsp70) member 8)
- EPS8 (EGFR pathway substrate 8, signaling adaptor)
- SUV39H1 (SUV39H1 histone lysine methyltransferase)
- AHNAK2 (AHNAK nucleoprotein 2)
- NNMT (nicotinamide N-methyltransferase)
- MALL (mal, T cell differentiation protein like)
- PMP22 (peripheral myelin protein 22)
- PLK1 (polo like kinase 1)
- CAB39 (calcium binding protein 39)
- NPY1R (neuropeptide Y receptor Y1)
- PACSIN2 (protein kinase C and casein kinase substrate in neurons 2)
- HPGD (15-hydroxyprostaglandin dehydrogenase)
- GRWD1 (glutamate rich WD repeat containing 1)
- RAE1 (ribonucleic acid export 1)
- CENPA (centromere protein A)
- TRAPPC3 (trafficking protein particle complex subunit 3)
- USP1 (ubiquitin specific peptidase 1)
- LTF (lactotransferrin)
- SYNCRIP (synaptotagmin binding cytoplasmic RNA interacting protein)
- RASA1 (RAS p21 protein activator 1)
- MTUS1 (microtubule associated scaffold protein 1)
- DUSP6 (dual specificity phosphatase 6)
- CCNB2 (cyclin B2)
- ETV5 (ETS variant transcription factor 5)
- DCLK1 (doublecortin like kinase 1)
- PUF60 (poly(U) binding splicing factor 60)
- HSPH1 (heat shock protein family H (Hsp110) member 1)
- TRAM2 (translocation associated membrane protein 2)
- NFIL3 (nuclear factor, interleukin 3 regulated)
- BLCAP (BLCAP apoptosis inducing factor)
- DLC1 (DLC1 Rho GTPase activating protein)
- ITGA6 (integrin subunit alpha 6)
- TIMM9 (translocase of inner mitochondrial membrane 9)
- NUP62 (nucleoporin 62)
- KRT7 (keratin 7)
- PDE4B (phosphodiesterase 4B)
- TOP2A (DNA topoisomerase II alpha)
- SOX9 (SRY-box transcription factor 9)
- RUFY3 (RUN and FYVE domain containing 3)
- ABL1 (ABL proto-oncogene 1, non-receptor tyrosine kinase)
- TUBA4A (tubulin alpha 4a)
- PNN (pinin, desmosome associated protein)
- AGTR1 (angiotensin II receptor type 1)
- HNRNPDL (heterogeneous nuclear ribonucleoprotein D like)
- TXLNA (taxilin alpha)
